DNMT1
Homo sapiens, Harmonizome dataset LINCS L1000 CMAP CRISPR Knockout Consensus Signatures

DNA (cytosine-5-)-methyltransferase 1. DNA (cytosine-5-)-methyltransferase 1 has a role in the establishment and regulation of tissue-specific patterns of methylated cytosine residues. Aberrant methylation patterns are associated with certain human tumors and developmental abnormalities. Two transcript variants encoding different isoforms have been found for this gene. [provided by RefSeq, Aug 2008] (NCBI Entrez Gene Database, 1786)

Link: https://ncbi.nlm.nih.gov/gene/1786
Set type: gene perturbation
Association: gene-gene associations by differential expression of gene A following perturbation of gene B
Measurement: gene expression by L1000 assay

Increased expression (250):
HSPA1A, PCP4, CEACAM5, TM4SF1, CEMIP, ODC1, CD9, NEDD9, CXADR, EMX2, AEBP1, IGFBP2, MSMB, TMSB15A, MSLN, MT1G, GATA6, GPNMB, DPYSL3, MUC4, H1-2, MT1F, IGFBP5, MT1E, KLK11,
KLK10, WT1, BGN, THBS2, CRIP1, EFNB2, TUBB2A, ECM1, SFRP4, TACC2, CEACAM6, PRELP, L1CAM, MDK, DUOX2, TMEM14B, MT1H, FABP5, GPX2, FAM171A1, RIPK4, TSPAN8, NBL1, INAVA, ISG20,
STEAP1, MAMLD1, ZNF185, SLC12A2, AQP3, DENND2B, IRF4, CD74, ID3, ENO2, OCRL, C14orf132, COMP, GCH1, DCT, ALDH1A1, KLK6, CLTB, PMEL, PRUNE2, C1S, PTBP2, FKBP1B, ACP3, CYP1B1,
NUDT4, DNAJC12, HSPB1, EIF4A3, CD38, DDAH2, SORBS3, CXCL10, UCHL1, ADCY1, JAG1, COL9A2, LAMP5, FMOD, NPY, TNFAIP3, ADIRF, BAMBI, CSRP1, MEIS2, KIF1B, WNT5B, FRMD4B, IFI27, LAPTM4B,
BTG3, PER2, POSTN, PLA2G2A, SLC6A8, ATP10B, SH3TC1, MT2A, AOPEP, TLK2, PRSS21, ENPP1, MFAP2, ID1, AHNAK2, CASP10, MT1HL1, LTBP2, C3, SVIL, C1R, PNOC, FLNA, MUC2, CEACAM7,
IL1R1, PRDX1, DOK5, HLA-DRB1, ISLR, BCAT2, CTSK, PHLDA1, GALC, FCGBP, CPB1, MYH10, LCN2, CMAHP, SPARCL1, CLCA4, CXCL1, ACAT2, OPTN, FBXL7, BIK, PRKCI, CES1, LGALS4, CLIC5,
ATP2B4, NINL, UNC13B, DCTN2, S100A10, COL6A3, TP53I3, SYNPO, ASH2L, CENPF, TFF1, NYNRIN, CLCA1, AKAP12, OSR2, MEIS1, CDH1, MAL, SLC6A14, PITX3, PTGIS, DNMBP, PLA2G10, HSD11B2, TENM4,
AVPI1, FXYD3, PIP4K2C, PTPRN2, SYT1, ST14, IARS2, COPZ2, KLK7, AK4, ARID4A, MAOB, EGFL6, RRAS2, KLK1, MYRF, STC1, RGS2, OCA2, ATXN1, BMP7, KLK8, SMAD2, DENND2D, PPP3CA,
POF1B, TMEM158, CDC25A, BCAS1, KLK5, PFN2, GALNT12, FN1, POU2AF1, PCNA, OSBPL10, NMU, RASAL1, TASP1, EPYC, MAN1C1, ALDH3A1, PLBD1, TARP, RNF43, APOC1, ELF3, PSMF1, NAB1, PTP4A1,
ATP9A, CCN2, CXCL2, MUC13, ICOS, PLCD1, NR4A1, ACKR3, PRAME, BAX, KIF5C, ARMCX1, C21orf91, ATF5, TNFRSF4, CXCL8, LMCD1, SYT11, SULF1, RELB, CRABP2, ACTG2, SPOCK1, CCNF, DEFB1

Decreased expression (249):
DNMT1, SCGB2A2, LTF, PRDX2, SCGB1D2, CPA3, CCDC92, EEF1A2, KRT23, ASPH, ZBTB18, STUB1, FABP7, METRN, HACD3, PLPP2, F13A1, PTN, EIF3G, NLGN4X, S100A8, TNFAIP6, STC2, S100A9, GNA11,
MSX1, PIP, TIMM9, GATM, TIMM17B, FNDC3B, CXCL14, C4BPA, CADPS2, GNG11, TPBG, GAPDH, PDZK1, MREG, TTN, TNNC1, CSNK1G2, G0S2, GLUL, LMO2, MYBPC1, SPINK2, GJA1, CFD, TOR1A,
OLFM1, AZGP1, KLHL41, SUB1, GPX4, LIMCH1, MPO, MFAP3L, RTN2, TNS3, ACTA1, TIMM13, TYROBP, SDC2, GSTM3, SCGB2A1, DDAH1, TLR2, CNN2, CIAPIN1, PPBP, SKP2, TNNC2, RAD23A, RNASEH2A,
HNMT, SLC1A1, MB, PLAAT4, RCAN1, GNAQ, GPC4, CD320, TPSAB1, ABHD17A, LSM7, TNNI1, CANX, OAZ1, COTL1, PIP4K2A, BTBD3, WNT5A, MYL1, SAMSN1, PQBP1, NELL1, ADAM12, MKNK2, NACC2,
STK10, HS3ST1, NPY1R, EHHADH, RBM3, VAV3, SUV39H1, MYBPC2, CLEC7A, HSDL2, DDX39A, FADS1, GSE1, DEPTOR, ANXA1, CD99, CD36, CKM, CASP2, POLE3, CSF3R, ITGA6, TNNI2, CYP26B1, CACNA1A,
COPS7A, UQCR11, LMAN1, ASRGL1, IL7R, RIDA, CYB5A, ZNF91, TSPAN13, TLE5, MAPK9, ITM2A, AKAP7, RAB14, TMEM45A, LYST, MCTP1, CENPU, LONP1, MET, IMPA2, ARMCX3, GDE1, PF4, EHD3,
TMEM259, ARHGAP45, DLX5, CST6, NRN1, MYL2, NFE2, PLEKHJ1, TBC1D9B, MYL11, KAZN, NSA2, CHST2, CX3CR1, S100A7, OPN3, FUT9, TUSC3, FBN2, GRB14, PAQR6, ELOVL5, COL21A1, KCNJ15, ECSIT,
FCGR2A, SIRPA, RXRA, AGAP1, EIF2S3, GPM6B, CD164, FCGR3B, SLITRK5, UGT2B28, STXBP2, AP3D1, SLC25A6, NDUFA7, NRXN1, CTBP1, SERPINF1, PIGB, PTCH1, NBN, RPS28, BTG1, TMED5, NMRK1, ITGB3,
PYROXD1, PPP1R17, PDE4DIP, NELL2, PWWP3A, TMT1A, NR2F1, TIMP4, SELL, RBM34, MYDGF, NOL12, C19orf53, NUP85, CDC37, PADI3, RASGRP2, QTGAL, FARSA, EIF5, EREG, SEL1L3, TNFRSF12A, CALCB, RPL36,
CYB561, ARHGDIB, FEN1, TPM3, SET, HEY1, MID1IP1, MRPL11, RC3H2, DHFR, MRPL4, SLC27A6, FRS2, RNF130, MTCL1, IDH2, UXT, DENND5A, ZNF274, NOTCH1, XYLT1, FHL1, TLE4, SLC26A2
